# CRCGN015_MCF10A_48H:H10

Organism: Homo sapiens
Source: Harmonizome dataset Carcinogenome Chemical Perturbation Carcinogenicity Signatures
Set type: small molecule perturbation
Association: gene-small molecule perturbation associations by differential expression of gene following small molecule perturbation
Measurement: gene expression by L1000 assay

maleic hydrazide 99.3 um perturbation at 48 h in MCF10A (Carcinogenome)

Increased expression (6):
ANO10, CCP110, FPGS, PDIA5, PCM1, GUF1

Decreased expression (8):
- RND3 (Rho family GTPase 3)
- PLS1 (plastin 1)
- GRB7 (growth factor receptor bound protein 7)
- VPS28 (VPS28 subunit of ESCRT-I)
- MAFF (MAF bZIP transcription factor F)
- TNFRSF21 (TNF receptor superfamily member 21)
- ADH5 (alcohol dehydrogenase 5 (class III), chi polypeptide)
- NHLH1 (nescient helix-loop-helix 1)
